Organism: Homo sapiens
Source: Harmonizome dataset CMAP Signatures of Differentially Expressed Genes for Small Molecules
Set type: small molecule perturbation
Association: gene-small molecule associations by differential expression of gene following small molecule perturbation
Measurement: gene expression by microarray

Increased expression (98):
- ABI2 (abl interactor 2)
- ADRA1D (adrenoceptor alpha 1D)
- AIF1 (allograft inflammatory factor 1)
- APOL3 (apolipoprotein L3)
- ARSD (arylsulfatase D)
- ASIC4 (acid sensing ion channel subunit family member 4)
- BCL6 (BCL6 transcription repressor)
- CA5B (carbonic anhydrase 5B)
- CCDC40 (coiled-coil domain 40 molecular ruler complex subunit)
- CCDC7 (coiled-coil domain containing 7)
- CCL11 (C-C motif chemokine ligand 11)
- CCL27 (C-C motif chemokine ligand 27)
- CCNG2 (cyclin G2)
- CD80 (CD80 molecule)
- CDKN2B (cyclin dependent kinase inhibitor 2B)
- CELSR3 (cadherin EGF LAG seven-pass G-type receptor 3)
- CEP68 (centrosomal protein 68)
- CHST1 (carbohydrate sulfotransferase 1)
- CORT (cortistatin)
- CT62 (cancer/testis associated 62)
- CYP3A5 (cytochrome P450 family 3 subfamily A member 5)
- DGKE (diacylglycerol kinase epsilon)
- DNAI2 (dynein axonemal intermediate chain 2)
- DNAI4 (dynein axonemal intermediate chain 4)
- EPS8L3 (EPS8 signaling adaptor L3)
- FERMT2 (FERM domain containing kindlin 2)
- FGF6 (fibroblast growth factor 6)
- FZD4 (frizzled class receptor 4)
- GCNT4 (glucosaminyl (N-acetyl) transferase 4)
- GRB7 (growth factor receptor bound protein 7)
- H1-6 (H1.6 linker histone, cluster member)
- H2BC21 (H2B clustered histone 21)
- H2BC4 (H2B clustered histone 4)
- H2BC8 (H2B clustered histone 8)
- HBB (hemoglobin subunit beta)
- HBP1 (HMG-box transcription factor 1)
- HECW1 (HECT, C2 and WW domain containing E3 ubiquitin protein ligase 1)
- HEXA (hexosaminidase subunit alpha)
- HIVEP2 (HIVEP zinc finger 2)
- HNRNPD (heterogeneous nuclear ribonucleoprotein D)
- HUWE1 (HECT, UBA and WWE domain containing E3 ubiquitin protein ligase 1)
- IBTK (inhibitor of Bruton tyrosine kinase)
- IRS2 (insulin receptor substrate 2)
- ITGA2 (integrin subunit alpha 2)
- KCNF1 (potassium voltage-gated channel modifier subfamily F member 1)
- KCNJ2 (potassium inwardly rectifying channel subfamily J member 2)
- KLHL24 (kelch like family member 24)
- LMOD1 (leiomodin 1)
- LRCH1 (leucine rich repeats and calponin homology domain containing 1)
- LRCH4 (leucine rich repeats and calponin homology domain containing 4)
- LRRN3 (leucine rich repeat neuronal 3)
- LSP1 (lymphocyte specific protein 1)
- MBNL3 (muscleblind like splicing regulator 3)
- MINDY1 (MINDY lysine 48 deubiquitinase 1)
- MMP16 (matrix metallopeptidase 16)
- MST1 (macrophage stimulating 1)
- MT1H (metallothionein 1H)
- MT1HL1 (metallothionein 1H like 1)
- NEAT1 (nuclear paraspeckle assembly transcript 1)
- NR4A2 (nuclear receptor subfamily 4 group A member 2)
- NRF1 (nuclear respiratory factor 1)
- NUMA1 (nuclear mitotic apparatus protein 1)
- PDE3B (phosphodiesterase 3B)
- PDE4B (phosphodiesterase 4B)
- PELI2 (pellino E3 ubiquitin protein ligase family member 2)
- PIK3IP1 (phosphoinositide-3-kinase interacting protein 1)
- PIM1 (Pim-1 proto-oncogene, serine/threonine kinase)
- PLD1 (phospholipase D1)
- PLEKHG3 (pleckstrin homology and RhoGEF domain containing G3)
- PLIN2 (perilipin 2)
- PRMT2 (protein arginine methyltransferase 2)
- PSORS1C1 (psoriasis susceptibility 1 candidate 1)
- PTPRU (protein tyrosine phosphatase receptor type U)
- RASGRF1 (Ras protein specific guanine nucleotide releasing factor 1)
- REC8 (REC8 meiotic cohesin complex component)
- RELB (RELB proto-oncogene, NF-kB subunit)
- RRP12 (ribosomal RNA processing 12 homolog)
- SCN11A (sodium voltage-gated channel alpha subunit 11)
- SERPINB10 (serpin family B member 10)
- SFI1 (SFI1 centrin binding protein)
- SLC11A1 (solute carrier family 11 member 1)
- SPSB3 (splA/ryanodine receptor domain and SOCS box containing 3)
- STON1 (stonin 1)
- SYCP1 (synaptonemal complex protein 1)
- TAS2R10 (taste 2 receptor member 10)
- TEF (TEF transcription factor, PAR bZIP family member)
- TESK2 (testis associated actin remodelling kinase 2)
- TEX15 (testis expressed 15, meiosis and synapsis associated)
- TJAP1 (tight junction associated protein 1)
- TK2 (thymidine kinase 2)
- TMEM140 (transmembrane protein 140)
- TRIM2 (tripartite motif containing 2)
- UBR2 (ubiquitin protein ligase E3 component n-recognin 2)
- VEZT (vezatin, adherens junctions transmembrane protein)
- VPS9D1 (VPS9 domain containing 1)
- YPEL1 (yippee like 1)
- ZBTB20 (zinc finger and BTB domain containing 20)
- ZMYND8 (zinc finger MYND-type containing 8)

Decreased expression (100):
- ACTG2 (actin gamma 2, smooth muscle)
- ALDH1B1 (aldehyde dehydrogenase 1 family member B1)
- AMD1 (adenosylmethionine decarboxylase 1)
- ARHGEF10L (Rho guanine nucleotide exchange factor 10 like)
- ARHGEF16 (Rho guanine nucleotide exchange factor 16)
- ARMC6 (armadillo repeat containing 6)
- B4GALNT1 (beta-1,4-N-acetyl-galactosaminyltransferase 1)
- BATF3 (basic leucine zipper ATF-like transcription factor 3)
- BIRC3 (baculoviral IAP repeat containing 3)
- BRIX1 (biogenesis of ribosomes BRX1)
- C11orf68 (chromosome 11 open reading frame 68)
- C3 (complement C3)
- CCDC86 (coiled-coil domain containing 86)
- CDC25A (cell division cycle 25A)
- CDC42EP1 (CDC42 effector protein 1)
- CDC45 (cell division cycle 45)
- CPA4 (carboxypeptidase A4)
- CPEB1 (cytoplasmic polyadenylation element binding protein 1)
- CXCL1 (C-X-C motif chemokine ligand 1)
- CXCL8 (C-X-C motif chemokine ligand 8)
- DDIT4 (DNA damage inducible transcript 4)
- DIXDC1 (DIX domain containing 1)
- EN1 (engrailed homeobox 1)
- EN2 (engrailed homeobox 2)
- EPN3 (epsin 3)
- FAM53B (family with sequence similarity 53 member B)
- FGFBP1 (fibroblast growth factor binding protein 1)
- GALE (UDP-galactose-4-epimerase)
- GATAD2A (GATA zinc finger domain containing 2A)
- GIT1 (GIT ArfGAP 1)
- GJC1 (gap junction protein gamma 1)
- GTF2I (general transcription factor IIi)
- HAS2 (hyaluronan synthase 2)
- HEATR3 (HEAT repeat containing 3)
- HOXA1 (homeobox A1)
- IFI44L (interferon induced protein 44 like)
- IL12A (interleukin 12A)
- IL7R (interleukin 7 receptor)
- KCNMB4 (potassium calcium-activated channel subfamily M regulatory beta subunit 4)
- KRT8P12 (keratin 8 pseudogene 12)
- LIPG (lipase G, endothelial type)
- MCM10 (minichromosome maintenance 10 replication initiation factor)
- METTL16 (methyltransferase 16, RNA N6-adenosine)
- MILR1 (mast cell immunoglobulin like receptor 1)
- MOCOS (molybdenum cofactor sulfurase)
- MRPL17 (mitochondrial ribosomal protein L17)
- MTA2 (metastasis associated 1 family member 2)
- MTNAP1 (mitochondrial nucleoid associated protein 1)
- MUC3A (mucin 3A, cell surface associated)
- MUL1 (mitochondrial E3 ubiquitin protein ligase 1)
- MX1 (MX dynamin like GTPase 1)
- NDP (norrin cystine knot growth factor NDP)
- NDUFAF4 (NADH:ubiquinone oxidoreductase complex assembly factor 4)
- NID2 (nidogen 2)
- NOP2 (NOP2 nucleolar protein)
- NXT1 (nuclear transport factor 2 like export factor 1)
- OSMR (oncostatin M receptor)
- OXTR (oxytocin receptor)
- P2RY2 (purinergic receptor P2Y2)
- PADI1 (peptidyl arginine deiminase 1)
- PALMD (palmdelphin)
- PCOLCE (procollagen C-endopeptidase enhancer)
- PMM2 (phosphomannomutase 2)
- PPAN (peter pan homolog)
- PPP2R3B (protein phosphatase 2 regulatory subunit B''beta)
- QSER1 (glutamine and serine rich 1)
- R3HCC1L (R3H domain and coiled-coil containing 1 like)
- RABEPK (Rab9 effector protein with kelch motifs)
- RHBDF2 (rhomboid 5 homolog 2)
- RRS1 (regulator of ribosome synthesis 1)
- SERPINB3 (serpin family B member 3)
- SGTA (small glutamine rich tetratricopeptide repeat co-chaperone alpha)
- SLC1A3 (solute carrier family 1 member 3)
- SLC46A3 (solute carrier family 46 member 3)
- SLC68A1 (solute carrier family 68 member 1)
- SLITRK5 (SLIT and NTRK like family member 5)
- SMYD5 (SMYD family member 5)
- SPHK1 (sphingosine kinase 1)
- SPTBN2 (spectrin beta, non-erythrocytic 2)
- SRD5A3 (steroid 5 alpha-reductase 3)
- SULT2B1 (sulfotransferase family 2B member 1)
- SYNPO (synaptopodin)
- TFAP4 (transcription factor AP-4)
- TIPIN (TIMELESS interacting protein)
- TOR3A (torsin family 3 member A)
- TRIB3 (tribbles pseudokinase 3)
- TRIM16 (tripartite motif containing 16)
- TRMU (tRNA mitochondrial 2-thiouridylase)
- TRPM2 (transient receptor potential cation channel subfamily M member 2)
- TWNK (twinkle mtDNA helicase)
- UGT8 (UDP glycosyltransferase 8)
- URB2 (URB2 ribosome biogenesis homolog)
- WDR3 (WD repeat domain 3)
- WDR4 (WDR4 tRNA N7-guanosine methyltransferase non-catalytic subunit)
- WNT7A (Wnt family member 7A)
- XBP1 (X-box binding protein 1)
- ZBTB39 (zinc finger and BTB domain containing 39)
- ZHX2 (zinc fingers and homeoboxes 2)
- ZNF573 (zinc finger protein 573)
- ZNF747 (zinc finger protein 747)

Set: LY-294002-4451
